Gene set: CDK6
Species: Homo sapiens
Database: Harmonizome dataset LINCS L1000 CMAP CRISPR Knockout Consensus Signatures
Description: cyclin-dependent kinase 6. The protein encoded by this gene is a member of the cyclin-dependent protein kinase (CDK) family. CDK family members are highly similar to the gene products of Saccharomyces cerevisiae cdc28, and Schizosaccharomyces pombe cdc2, and are known to be important regulators of cell cycle progression. This kinase is a catalytic subunit of the protein kinase complex that is important for cell cycle G1 phase progression and G1/S transition. The activity of this kinase first appears in mid-G1 phase, which is controlled by the regulatory subunits including D-type cyclins and members of INK4 family of CDK inhibitors. This kinase, as well as CDK4, has been shown to phosphorylate, and thus regulate the activity of, tumor suppressor protein Rb. Expression of this gene is up-regulated in some types of cancer. Multiple alternatively spliced variants, encoding the same protein, have been identified. [provided by RefSeq, Nov 2009] (NCBI Entrez Gene Database, 1021)
Link: https://ncbi.nlm.nih.gov/gene/1021
Set type: gene perturbation
Association: gene-gene associations by differential expression of gene A following perturbation of gene B
Measurement: gene expression by L1000 assay

Increased expression (249):
IFI27, ISG15, IFI6, IFI44L, IFIT1, OAS1, HERC6, XIC, TNFSF10, ADIRF, IFIT3, OAS2, MX1, AQP3, COG7, HOPX, RSAD2, ECM1, MX2, OAS3, IFITM1, NPIPB3, DDX60, GPR137B, DEFB1,
CXCL14, SAT1, MAFB, MAF, LGALS3BP, KLF10, APOL1, SLPI, OASL, BST2, RIGI, CEBPA, XAF1, AMIGO2, IRF7, CLU, IFI44, CFB, PARP12, RNASET2, IFIH1, LBH, BAMBI, PLAAT4, RTP4,
MT1X, MT1E, AQP1, TFPI2, SAMD9, MAST4, TARP, ID4, UBE2L6, CFI, ABLIM1, MXRA7, ABCG1, QPRT, MT1F, RGS4, SIDT2, IFI35, IRF9, ZNF185, MT1H, ACP5, SERPINI1, ITGAV, IGF1,
IL6R, CDKN1A, IFIT2, CXCL13, LAMA5, SKAP2, LCN2, DNAJC12, HTRA1, ENC1, TRIM22, NOTCH2NLA, GPX1, TLR4, SLC30A1, CTSD, RPS27L, CCN2, HSPB8, WASL, ABAT, S100P, SP110, FRMD4B, FN1,
ZKSCAN1, APOL2, ARHGEF3, NRCAM, NEU1, GZMA, GALNT11, PDGFC, ID1, SLC44A4, PDGFA, AMACR, MSLN, GALNT1, RHOB, GSTA4, IFIT5, USP18, SGK1, SFN, VCAN, RAMP1, C2, IGF1R, QPCT,
PLAU, HERC5, KRT5, MXRA5, TUFT1, RCAN1, PALLD, MICAL2, KRT14, MVP, ZNF264, MT1HL1, PDZK1IP1, ASRGL1, TNFRSF10B, TRIM8, TAP1, REXO2, TM7SF2, RARRES2, HNMT, CCL5, EMX2, THBS1, SPOCK2,
LYPD1, NCALD, SERINC5, MID1, TSLIG3A, MT1G, MNT, ATP10A, CEACAM6, RAPGEF2, GNAI1, JMJD1C, GJA1, AKR1C3, PEBP1, SQSTM1, LPCAT1, TXNDC9, PIN4, EDNRA, MRTFB, IER5, JAG1, SPATS2L, TSKU,
YPEL5, CXCL10, NBR1, S100A11, ELK3, EFNA1, MEIS1, CNOT4, TBC1D4, HSPA1A, ABHD2, NUPR1, SMC1A, ERBB2, ATP8B1, ZMAT3, NPDC1, GIMAP4, AHNAK2, RRAGC, SYT1, ISLR, TPP1, SEMA3C, SFRP4,
MED13L, H2AC6, CD93, UCHL1, FMO1, LAPTM4B, TOX3, LIMS1, GGT1, BHLHE40, DUSP3, CDIPT, SEC24A, S100A2, OGDHL, SPRR2B, BGN, LXN, VAMP8, SPATA20, CTSL, TTC39A, MAL, C5orf15, KLK10,
TSPAN1, S100A4, SPON1, H2BC5, PLK2, RETREG3, GTF2H5, AKR1C2, PTK2B, SFXN3, FAM107A, DAB2, MFAP3L, KMT5B, NEDD9, ZNF586, CHST15, TBX3, RHOF, SLC2A10, PLPP1, FXYD3, TRIM38, ESR1

Decreased expression (250):
PCNA, SOX11, KDM5D, EIF1AY, ORC1, SSBP2, SLC5A6, OLFM4, RPS4Y1, RAD23B, TMEM158, HMGB2, RAD51AP1, TFRC, OIP5, CDCA3, LMNB1, GABRE, FOXM1, ARPP19, SNRPB, SPC25, MCM2, LTF, MCM5,
FABP7, LGALS13, DDX3Y, ARNT2, RTN1, SRSF1, DEPDC1, CD40, ACTB, CA2, CDKN2C, PHB2, POLE2, GABRP, SNX13, ATAD2, LGALS4, HLA-DQA1, LGR5, ZBTB18, SHOX2, FABP6, GAL, USP9Y, SNRPA,
APOB, SAP30, CDC45, CHEK1, PITX1, CIAO3, MSH2, EREG, NIBAN1, CCNA2, PDE4B, H1-10, TNC, KIF20A, HMGN1, CDC6, HCRT, CHI3L1, KIF23, PKP2, ANP32E, TRMT5, MS4A3, KIF18A, DNAJC9,
KIF15, MCM10, NUCKS1, LUM, ARHGAP11A, DTWD1, LOX, TMSB15A, HACD3, SI, SKA1, INSM1, YBX3, ART3, CTNNAL1, FBXO5, SRSF7, PLA2G4A, ILF2, NCAPH, MYBL2, CCP110, ANP32A, APMAP, NDC80,
FOXD1, RPL10, TAF9B, APOBEC3B, NIT1, HHEX, EXO1, CALB2, TMEM38B, GET1, ZNF232, BTF3P11, SUB1, TMEFF1, DUT, TRIB3, SET, TAF1A, SDC2, NDC1, IL7, IRAK3, MYH2, YEATS4, IPO5,
EPB41L4B, EXOC5, DBF4, CRABP1, PCSK1, NEIL3, PIAS1, COL6A2, TBC1D31, PCBP2, NEK2, H2AX, ASPM, ADORA2B, RSL24D1, PARPBP, E2F8, GRIA2, CDT1, NCAPD2, LCP1, CNPY3, PRR15L, EEF1A2, SMC2,
USP13, HMGB1, TXNL4B, DSCC1, FBXO11, PRC1, PON3, CANX, CA3, CENPE, ISL1, PMCH, U2AF1, EHHADH, FOXE1, PIMREG, BIRC5, SPAG6, E2F2, GATM, CR2, ACTL6A, FIRRM, B4GALT6, FAR2,
CDC25C, UBR7, C17orf75, FKBP4, KCNK3, MTAP, TK1, MEOX2, FANCG, MRPL9, MAGEA4, DEK, MNS1, SRP9, PSRC1, DLGAP5, ATRX, MKI67, TRA2B, TPD52L1, HYOU1, CD1E, TTK, SERPINA3, POLD1,
DKC1, BORA, ENO2, MEIS2, CEACAM8, ENPP2, STMN2, RAD21, PLK4, TTTY15, ODAM, YWHAH, PTPRZ1, CDCA8, CPOX, NUP160, NUSAP1, CD164, DDX21, POLE3, CALCA, PDSS1, TEAD4, PRKD3, ZNF804A,
MED28, IGFBP1, GINS1, AGPAT5, CENPA, L1CAM, CENPU, MYH1, ALOX5, ANP32B, FAF1, KIF18B, SRSF3, TRDN, THAP9-AS1, MAT2A, MRPL36, HSD17B2, EZH2, FCER1A, EIF4E, CENPQ, HNRNPA1, THOC1, HIRA
